Organism: Mus musculus
Source: Enrichr library Gene Perturbations from GEO
Set type: genes differentially expressed after knockdown, knockout, mutation or overexpression of the named gene
Resource: http://www.ncbi.nlm.nih.gov/geo/

Up-regulated or higher (325):
Kcnab2, Ntpcr, Elovl1, Szrd1, Sdcbp, Rtcb, Tufm, Tpst2, Abi3, C1qa, Iqgap2, Ap1b1, Pdlim7, Glo1, Rab2a, Ctsh, Rpl36a, Sec11a, Mrpl2, Dbi, Gtpbp2, Fcgr3, Lgmn, Txnip, Hibadh,
Rplp1, Alox5ap, Rnpepl1, Adgre1, Smim14, Selplg, Ralb, Adissp, Tnfaip1, Rab11b, Emp1, Ngdn, Hmgn1, Atp6v1e1, Dpagt1, Lgals3, Rmc1, Lamp2, Slc6a6, Zranb3, Rnpep, Cyb5b, Fcgr1, Mindy1, Dmac1,
Cerk, Rragc, Erp29, Spp1, Copb2, Gna13, Paox, Mrpl17, Rab11fip5, Dok3, Atp6ap1, Gtf2h2, Psap, Psmc2, Hsp90b1, Snx2, Akap7, Rnf44, Pf4, Rab31, Chst1, Rpl38, H3f3b, Eif3d, Niban2,
BC037034, Gfus, Psmd4, Pros1, Tulp4, Lat2, Slc7a8, Nt5e, C1qc, Wfdc17, Vim, Cap1, RAB1, Ly86, Echs1, Mvb12a, App, Gspt1, Rpl28, Ctnna1, Snx17, Snx8, Mlxipl, Pla2g15, Gapdh, Gde1,
Tpd52, Got2, Ubc, Nrdc, Actb, Coro1c, Vav1, Tmbim6, Rab8b, Zyx, Ccl7, Rps2, Scamp2, Oat, Tbxas1, Sdc3, Mfsd1, Atp1a1, Hsd17b4, Prcp, Ckb, Ssu72, Fam20a, Camk1, Apoe,
Lrp10, Gusb, C1qb, Rab14, Smpdl3a, Tspo, Asah1, Oxct1, Lasp1, Tmem86a, Tbc1d22a, Saa3, Fxyd5, Itgb5, Nceh1, Nmt1, Bscl2, Eif3i, Vsig4, Ddrgk1, Suds3, Cstb, Cd164, P4hb, Arpc5,
Tmem256, Snx24, Bcl6, Ubb-ps, Klhl6, Rap1b, Prmt2, Rhob, Fcgr2b, Stt3b, Ptgis, Plin2, Rab5c, Lrpap1, Nme1, Vamp3, Psmb10, Blvra, HIST1H2AP, Pmp22, Cd9, Dtnbp1, Rpl5, B2m, Zfand2a,
Lamp1, Btk, Ndufs6, C4b, Leprotl1, Pttg1ip, Arl11, Ssr4, Plk3, Paqr7, Luzp1, Tspan14, Odc1, Fcna, Farsb, Man2a1, Sat1, Aprt, Cmtm3, Trem2, Rps17, Slamf9, Rcan1, Esyt1, Litaf,
Anxa3, Ndufv1, Hmgcs1, Surf4, Slc66a2, Bag3, Daglb, Cst3, Lhfpl2, Adipor2, Cops3, Man2b1, Maf1, Pgls, Gpr183, Rpl23a, Snx11, Zfp36l1, Mrpl28, Frrs1, Ctsb, Anxa2, Tgfbr2, Lsm4, Lmo2,
Nras, Dab2, Extl3, Gars1, Myh9, Mien1, Sdhc, Renbp, Dusp6, Atp5if1, Dcakd, Fdps, Tgfbi, Tmem184b, Trf, Plcg2, Ccl12, Cotl1, Lgals1, Pdia3, Retnla, Rps5, Osm, Axl, Fcgr4,
Pltp, Tgm2, P2ry6, Hexb, Ch25h, Nckap1l, H2az1, Rab7b, Rps26, Csk, Egr1, Tram1, Serpinb6a, Sh3bp2, Tmsb4x, Rps19, Spop, Prrc1, Psmd8, Chchd1, Pon2, Ldb1, H2-T23, Plau, Bag1,
Plekhb2, Ccr5, Lpar6, F13a1, Ms4a6d, Pdgfa, Arhgap30, Eif4ebp1, Adss1, Arl8b, Zpr1, Trim8, Xbp1, Slc25a5, Ifi27l2a, Plod3, Emilin2, Emc10, Rpl3, Acly, Vps18, Septin2, Eif4a1, Gba1, Hspa8,
Hk3, Arl6ip1, Gcnt1, Ccl2, Srsf2, Ccnd1, Mmd, Hyal2, Eef1g, Prdx1, Bola2, Ccl6, Hp1bp3, Ccl24, Slc6a8, Nav1, Eif3f, Grn, Glb1, Aplp2, Jpt1, Rpn2, Iqgap1, Arf1

Down-regulated or lower (275):
Acaa1a, Acp2, Actr3, Agpat4, Alas1, Aldh3b1, Aldoa, Anxa5, Arg1, Arhgdib, Arl8a, Arpc3, Arrb2, Arrdc4, Ass1, Atp5f1b, Atp5mg, Atp5mj, Atp5pb, Atp6v0e, Bcl2a1c, Blvrb, Btf3, Btg1, C3,
Capn2, Capns1, Casp1, Ccl9, Cct6a, Cd14, Cd52, Cd74, Cd79b, Cd82, Cd84, Cdc42ep2, Cdk2ap1, Cebpb, Clec2d, Clec4d, Clec4e, Clec4n, Cma1, Copa, Cox17, Cox5b, Cox6a1, Cox6b1, Cox7a2l,
Cox7c, Cox8a, Coxfa4, Csta2, Cstdc4, Ctsc, Ctsz, Cxcl1, Cxcl13, Cxcl14, Cxcl16, Cxcl2, Cyb5a, Cyba, D8Ertd738e, Dad1, Degs1, Dnmt3l, Dram1, Dusp1, Dusp23, Dynll1, Egr2, Eif5a, Emp3,
Eno1, Erdr1x, Esd, Ets2, F10, Fam162a, Fau, Fbl, Fcer1g, Fcrla, Fpr1, Fpr2, Fth1, Gabarap, Gadd45a, Gclm, Gmfg, Gpc1, Gpr84, Gpx1, Grina, Gsta3, Gtpbp4, H2-M2, H3f3a,
Hcls1, Higd2a, Hint1, Hk2, Hmgn2, Hmox1, Hnrnpab, Hp, Hspa9, Hvcn1, Hypk, Icam1, Idh1, Ier3, Ifi27, Ifitm3, Imp3, Il1b, Il4i1, Impdh2, Irak3, Irf2, Iscu, Junb, Krtcap2,
Lamtor4, Laptm5, Ldha, Lpl, Lsm7, Ly6a, Lypla2, Lyz1, Lyz2, Mapkapk2, Marcks, Marco, Mcl1, Mif, Mmp12, Mmp14, Mmp9, Morc3, Mrpl54, Mrps33, Ms4a8a, Mt1, Myadm, Myd88, Myl6,
Myo1f, Mzb1, Nadk, Ncf4, Ndufa1, Ndufa2, Ndufa3, Ndufb6, Ndufb8, Ndufc2, Nedd8, Nfkbia, Nfkbid, Npm3-ps1, Nupr1, Ost4, Ostf1, Parp14, Pcbp1, Pdlim4, Pdpn, Pfn1, Phlda1, Pid1, Pilrb1,
Pkm, Pla2g7, Plgrkt, Ppp1r11, Ppp2cb, Prdx2, Prdx5, Prelid3b, Prkcb, Prkcd, Prmt1, Prr13, Psma2, Psma4, Psma5, Psmb3, Psmb4, Psmb5, Psmb6, Psmd10, Ptges, Pygl, Rbx1, Rassf4, Rnaset2b,
Rpl10, Rpl18, Rpl19, Rpl24, Rpl31, Rpl35, Rpl35a, Rpl36al, Rpl37a, Rpl39, Rpl41, Rpl9, Rps10, Rps12, Rps15, Rps16, Rps24, Rps27l, Rps3, Rps4x, Rps6, Rps7, S100a11, S100a8, Samd9l,
Scand1, Sel1l3, Sem1, Sema4a, Serpinb2, Sf3b5, Sgk1, Sh3bgrl3, Slc11a1, Slc2a1, Slc48a1, Slc7a11, Slpi, Smdt1, Smpdl3b, Snn, Snrpd2, Snrpd3, Snrpg, Snx10, Socs3, Sod1, Sod2, Sqstm1, Srxn1,
Sumo2, Supt4b, Taldo1, Tbca, Timm8b, Tlr2, Tmem50a, Tnf, Tnfaip2, Tpi1, Tuba1b, Tubb4b, Tyrobp, Uap1, Ubl5, Unc93b1, Uqcr10, Uqcr11, Uqcrc2, Uqcrh, Vamp8, Vps28, Vsig8, Wsb2, Ywhab

Gene list: Fcgr3 KO mouse GSE54812 sample 1524
Study: GSE54812
